# DD-16-RV85_0.01uM

Organism: Homo sapiens
Source: Harmonizome dataset NIBR DRUG-seq U2OS MoA Box Gene Expression Profiles
Set type: drug perturbation
Association: gene-drug perturbation associations by differential expression of gene following drug perturbation
Measurement: gene expression by RNA-seq

Dose=0.01uM, Methyl 2-{[(2-imino-4-oxo-1,3-thiazolidin-5-yl)acetyl]amino}-4,5-dimethylthiophene-3-carboxylate, Secreted Frizzled-related Protein-1 (SFRP-1) Inhibitors targeting SFRP1 (Novartis, 3147886)

Increased expression (12):
- TNNT1 (troponin T1, slow skeletal type)
- PPDPF (pancreatic progenitor cell differentiation and proliferation factor)
- RPL23 (ribosomal protein L23)
- RPLP2 (ribosomal protein lateral stalk subunit P2)
- ALDH7A1 (aldehyde dehydrogenase 7 family member A1)
- ERGIC1 (endoplasmic reticulum-golgi intermediate compartment 1)
- APRT (adenine phosphoribosyltransferase)
- MYL2 (myosin light chain 2)
- MYL6 (myosin light chain 6)
- SERP1 (stress associated endoplasmic reticulum protein 1)
- SF3B6 (splicing factor 3b subunit 6)
- UBE2V1 (ubiquitin conjugating enzyme E2 V1)

Decreased expression (8):
ASRGL1, GYS1, COG4, GMEB2, AIFM1, DLL3, DPCD, NCOR1

Link: https://pubchem.ncbi.nlm.nih.gov/compound/3147886
